Organism: Homo sapiens
Source: Harmonizome dataset CMAP Signatures of Differentially Expressed Genes for Small Molecules
Set type: small molecule perturbation
Association: gene-small molecule associations by differential expression of gene following small molecule perturbation
Measurement: gene expression by microarray

Increased expression (99):
DSG3, NR4A1, PDGFD, SLC6A9, CRYGD, LIMK1, CACNA1G, FYN, NFKBIB, HP, GLS, DAGLA, CD74, LYZ, HTR1D, PRKCQ, SRGN, PTGDR2, HNRNPD, MED25, CEACAM1, ADGRB2, PLA2R1, N4BP2L1, MUC3B,
APBA1, MFGE8, RGS14, PRKACG, STEAP4, PCDH12, ZZEF1, HDLBP, TRIM3, C2orf72, TP53I11, AAGAB, ATP12A, MOS, NUDC, MORC1, MID1, CD96, PCK1, CPLANE1, LMOD1, TOX, SLC5A1, CARD9, FGF6,
TSSK2, CYLC1, SPAG8, HOXB5, COL1A1, HS6ST1, ITGB3, PLCE1, ZNF286A, TNFRSF25, DRD1, CSHL1, UCP1, RUNX1, SCUBE3, GYPB, CD3D, DNAAF11, SAMD9, RGS12, PAX8, CD40, BCAM, TAOK2, MAPK8IP3,
N4BP2L2-IT2, ESM1, SARM1, GPR137, PTGIS, SOX2, TNFAIP3, GABBR2, PSCA, MINK1, ENPP2, ERN2, RPS4Y1, GABRB2, CHL1, MIER2, PPFIBP2, ALDH3A1, ACACB, SDC3, KLF12, FBLN1, IFNA8, RTEL1

Decreased expression (100):
- KLHDC8A (kelch domain containing 8A)
- CPAP (centrosome assembly and centriole elongation protein)
- COPZ2 (coat protein complex I subunit zeta 2)
- OTUB2 (OTU deubiquitinase, ubiquitin aldehyde binding 2)
- NME6 (NME/NM23 nucleoside diphosphate kinase 6)
- ACADS (acyl-CoA dehydrogenase short chain)
- CCDC121 (coiled-coil domain containing 121)
- TMEM120B (transmembrane protein 120B)
- PDK1 (pyruvate dehydrogenase kinase 1)
- SAYSD1 (SAYSVFN motif domain containing 1)
- KBTBD11 (kelch repeat and BTB domain containing 11)
- DNAJC28 (DnaJ heat shock protein family (Hsp40) member C28)
- FGD1 (FYVE, RhoGEF and PH domain containing 1)
- EPHX2 (epoxide hydrolase 2)
- MAPKBP1 (mitogen-activated protein kinase binding protein 1)
- MFSD11 (major facilitator superfamily domain containing 11)
- CCZ1B (CCZ1B vacuolar protein trafficking and biogenesis associated)
- PLCD1 (phospholipase C delta 1)
- TMEM242 (transmembrane protein 242)
- CLCF1 (cardiotrophin like cytokine factor 1)
- POMT2 (protein O-mannosyltransferase 2)
- DFFB (DNA fragmentation factor subunit beta)
- CAMK4 (calcium/calmodulin dependent protein kinase IV)
- SLC5A5 (solute carrier family 5 member 5)
- TMPRSS4 (transmembrane serine protease 4)
- PODXL2 (podocalyxin like 2)
- TM6SF1 (transmembrane 6 superfamily member 1)
- FAM53B (family with sequence similarity 53 member B)
- DSCAM (DS cell adhesion molecule)
- OSGIN1 (oxidative stress induced growth inhibitor 1)
- AR (androgen receptor)
- GAMT (guanidinoacetate N-methyltransferase)
- ZNF280D (zinc finger protein 280D)
- KLHL12 (kelch like family member 12)
- WDR62 (WD repeat domain 62)
- PYHIN1 (pyrin and HIN domain family member 1)
- LINC03124 (long independently transcribed non-coding RNA 3124)
- GPR21 (G protein-coupled receptor 21)
- GUSBP3 (GUSB pseudogene 3)
- PDPR (pyruvate dehydrogenase phosphatase regulatory subunit)
- ETNK2 (ethanolamine kinase 2)
- TSC22D4 (TSC22 domain family member 4)
- ZNF204P (zinc finger protein 204, pseudogene)
- CCT6B (chaperonin containing TCP1 subunit 6B)
- RAB11FIP5 (RAB11 family interacting protein 5)
- N4BP3 (NEDD4 binding protein 3)
- RCBTB2 (RCC1 and BTB domain containing protein 2)
- S100A4 (S100 calcium binding protein A4)
- C8ORF60
- MTCP1 (mature T cell proliferation 1)
- CLSPN (claspin)
- XRCC2 (X-ray repair cross complementing 2)
- ANKRD36 (ankyrin repeat domain 36)
- UBQLN4 (ubiquilin 4)
- GTF3C5 (general transcription factor IIIC subunit 5)
- SLC47A1 (solute carrier family 47 member 1)
- PMCH (pro-melanin concentrating hormone)
- ERCC4 (ERCC excision repair 4, endonuclease catalytic subunit)
- DYRK3 (dual specificity tyrosine phosphorylation regulated kinase 3)
- CLDN1 (claudin 1)
- MMP9 (matrix metallopeptidase 9)
- FAM131A (family with sequence similarity 131 member A)
- RNF43 (ring finger protein 43)
- SLIT2 (slit guidance ligand 2)
- CNTN1 (contactin 1)
- SPRYD7 (SPRY domain containing 7)
- INO80D (INO80 complex subunit D)
- MCC (MCC regulator of Wnt signaling pathway)
- RASL11B (RAS like family 11 member B)
- STARD3 (StAR related lipid transfer domain containing 3)
- HERC6 (HECT and RLD domain containing E3 ubiquitin protein ligase family member 6)
- ARHGEF26 (Rho guanine nucleotide exchange factor 26)
- AKR1B1 (aldo-keto reductase family 1 member B)
- TRMT2B (tRNA methyltransferase 2B)
- DDX54 (DEAD-box helicase 54)
- KLHL28 (kelch like family member 28)
- SLC3A1 (solute carrier family 3 member 1)
- ABHD17B (abhydrolase domain containing 17B, depalmitoylase)
- TDRD1 (tudor domain containing 1)
- VPS33A (VPS33A core subunit of CORVET and HOPS complexes)
- LIG4 (DNA ligase 4)
- IFT22 (intraflagellar transport 22)
- RPAIN (RPA interacting protein)
- RPL10L (ribosomal protein L10 like)
- GABRR2 (gamma-aminobutyric acid type A receptor subunit rho2)
- DGAT1 (diacylglycerol O-acyltransferase 1)
- IER3IP1 (immediate early response 3 interacting protein 1)
- A4GALT (alpha 1,4-galactosyltransferase (P1PK blood group))
- RNF122 (ring finger protein 122)
- PIK3R2 (phosphoinositide-3-kinase regulatory subunit 2)
- SETD1A (SET domain containing 1A, histone lysine methyltransferase)
- RAB3A (RAB3A, member RAS oncogene family)
- BGLAP (bone gamma-carboxyglutamate protein)
- KLHL21 (kelch like family member 21)
- PARD6A (par-6 family cell polarity regulator alpha)
- ZNF76 (zinc finger protein 76)
- OR12D2 (olfactory receptor family 12 subfamily D member 2)
- ACSL4 (acyl-CoA synthetase long chain family member 4)
- ALG12 (ALG12 alpha-1,6-mannosyltransferase)
- SLC17A5 (solute carrier family 17 member 5)

Set: xylometazoline-2270
